Plagl2 (DataSet_11_104)
Mus musculus, KnockTF

Method: differential expression after knockdown or knockout of a transcription factor or cofactor; direction is not given

Most changed genes, in the source's order (500):
Arg2, Nr2e3, Mamdc4, Ces1f, Adh4, Slc5a12, Plagl2, Rdh9, Sdr16c5, Xist, Akp3, St3gal1, Igfbp1, Rdh16, Cyp4f14, Zfp616, Dpy19l2, Slc27a2, Hp, Ahsg, Saxo4, Alb, Sult2b1, Apoa2, Naga,
Akr1b7, F10, Pdzk1ip1, 1110046J04Rik, Rdh7, Nr0b2, Sh3tc2, Slc17a5, Coxfa4l3, Rasal1, Fcgrt, Fgg, Gpr50, Nox4, Anxa10, Lce1c, Gdpd2, Lrrc10b, Slc22a4, Abca13, Ca4, Ckmt2, Zdhhc19, Spp2, Slc34a3,
Nefh, Arl14, Slc30a2, Insl5, Fabp6, Mgat4c, Slc26a1, Apof, Itih2, Cited1, Apcs, Lrrc4, Alpk3, Folr1, Cst6, Dcpp1, Angptl3, Wif1, Lama3, Hpx, Cdkn1c, Scd1, Slc5a4b, Fam167a, Mfsd12,
Lrp2, Dio1, Il1a, Gpx5, Cldn8, Dct, Slc38a3, Phlda2, Stmn4, Agmat, Gpx3, Ctsh, Gsdmc2, Neurog2, A230056P14Rik, Kcnh8, Cxxc5, Gnmt, Aspg, Slc39a8, Igfals, Kif12, Lect2, Fgl1, Bhlhe23,
Nlrp4b, Renbp, Gsg1l, Slc7a15, Dnase1, Lrrn1, Acox2, Slc16a5, Ca8, Phgr1, Kng1, Mcoln3, Eya4, Ccdc175, Lce3f, Cyp2b10, BB031773, Cimip6, Upb1, Slc46a3, Gstm6, Cldn1, Lcn5, Gsto2, Zdhhc25,
Mc2r, Capsl, 2210409D07Rik, Tmem51, Slc2a5, Vnn1, S100a1, Cnr2, Tdrg1, Lyzl4, Nrl, Krt20, Fam3b, Cyp2s1, Map3k8, Ttc36, Ceacam14, Sox8, Acsm5, Dpp7, Foxred2, Cyp4f16, Tdrd12, Sapcd2, Slc6a20b,
Vmn1r15, A630012P03Rik, Cyp4v3, Hrnr, Tektl1, Ros1, Fbp1, Ube2u, Slc41a2, Fgf15, 1700110I01Rik, Hrg, Ltc4s, Retsat, Clcn2, Nxf3, Gzme, Bmp7, Itih4, Defb5, Sv2c, Fam246a, Pdc, Pcdhb14, Gsx2,
Ttc22, 1700080N15Rik, Mageb16, Gstm3, Sowaha, Klrc2, 2410124H12Rik, Or5d18, Hpdl, Gusb, Gpha2, Gatm, Prodh2, Csf1r, Il27ra, Lpcat4, Cox7b2, Lamp5, Slfnl1, Smco1, Steap2, Arhgap36, Six2, Rhag, Ly9,
Lyg1, Xirp1, Adam18, 4930528A17Rik, Glt6d1, Cyp27a1, Cldn2, Vtn, Ca5a, Padi4, Mical1, Lgmn, Cda, Ccdc160, Hpse, Krtap4-25, Chdh, Ca9, Hmgcs2, Ebi3, Sdr16c6, Slc38a6, Krt12, Pon1, A730082K24Rik,
Spsb4, Casp1, Sptssb, Hyal5, Pnpla7, Fndc5, Gpt, 1700111N16Rik, Fggy, Itih3, Vmn1r44, Myzap, 4930402F11Rik, Dpep1, Lrg1, Nkx3-2, Cyb5rl, 4930413E15Rik, Ntn4, Nkg7, Afp, Erbb4, Dcdc2c, Eno3, 4933401D09Rik,
Npb, E130304I02Rik, Lrrc24, Trim63, Eppk1, Slc35g1, Gjb3, Apoc4, 4930453H23Rik, Tmprss11g, 4933440J02Rik, Cst9, Glra4, Nlrp4e, Snx8, Tff2, Tmigd1, Nlrp5, Adh6a, Nppc, Ccdc172, Slc25a45, Sox2ot, Lin28a, Sucnr1,
Slc22a29, Hpgds, Snx32, Wnt3, Zng1, Fut4, Lce1h, Dlx1as, Cldn3, Bpifa1, Pzp2, Rpl3l, Slc22a19, Fancd2os, Kcnc2, Papss2, Tmem9, Klf15, Podxl, Mtmr7, Guca2a, Nrn1, Mafb, Gjb1, 4933422A05Rik,
Apom, Akr1b8, Afm, Defa4, Abcc6, Hao2, 4930473O22Rik, Ak4, Gstm1, Serpina3n, Bard1, Gm10512, Il11, Nat3, Klk1b11, Rnf208, Lrrc37, Sycp2, 4930556N09Rik, Omt2b, Hapln1, S100a6, Apoc1, Rab11fip5, Akr1c14,
Agt, Gm12359, Ifi27l2a, Ralyl, Lrat, Fkbp1b, Ccl24, Klhl41, Rab3il1, Lcn12, Abcg5, Prss30, Plcd1, Vgll1, Ntf5, Slc9a2, Or10ad1c, Tmie, Pid1, Serpina3a, Cox7a1, Htr5b, Lefty2, Tas2r119, Efcab10,
Smtnl1, 4930511A02Rik, 6030498E09Rik, Mgst2, Defb13, Gm14743, LOC100043315, Sprr2d, Prl, Mpped1, Tlr5, Ces2a, Sapcd1, Egfl6, Hsd17b6, C4bp, Apol11b, Fbxo43, Tmem52b, Ldhc, Atp10b, St3gal5, 4930592A05Rik, Glb1, Mucl1,
Myh7, Krtap3-1, Nlrp4a, Vmn1r14, Mt4, Cfhr1, Slc25a24, Cyp2d34, Clec1b, Spag1, Irx1, Arsg, Arhgap22, Ada, Spred3, Rnf183, Gsta4, Acvr1c, Mbl2, Cyp2c65, Susd2, Acy1, Gpr137b-ps, Sphk1, Pdcl2,
Kdelr3, Neu1, Garnl3, Ubtfl1, Stx1b, S100g, 1500009L16Rik, Il17rc, Apoh, Tmem144, Fbxl8, Nlgn3, Prss3b, Gpr62, Pabpn1l, Nhlh2, Tbc1d1, Slc2a9, Krtap13, Spmip3, 4933405E24Rik, Gm5129, 1700034J05Rik, Slfn4, Slc18a3,
Gpx2, Mirg, Mfge8, Slc4a7, Enpp5, Rims4, Tert, Cpn1, C2, Snai3, Pkhd1l1, Vmn1r25, C8a, Orm3, Cyp26a1, Adam26a, 4933430N04Rik, 4930564C03Rik, Mei4, Atp11a, C9, Ppm1j, 3110039M20Rik, Gm11992, Slc7a14,
Galr2, Prodh, Ccdc158, E130018N17Rik, Lyzl1, 5530401A14Rik, Igsf10, Krt13, Trim40, Ifit1, Spag8, Hemgn, Slc5a8, Ugt2a3, Cd1d2, 1810007D17Rik, Gcm1, Sp5, Tph1, Map4k1, Cyp4f15, Zdhhc22, Treml4, Gm1123, Spink10,
Nppb, Mpp4, Celsr3, Myh7b, 4933411K16Rik, Mip, Pou4f3, Ctxnd1, Vax2, Gm16793, Sema7a, Galns, Gbx2, Cst5, Gm10804, Obp1a, Usp2, Mmp15, Hsd3b1, Mylk4, Myo1a, Retnla, Ms4a13, Cfp, Ttr
